# CRCGN016_MCF10A.WT.HP_24H:E21

Organism: Homo sapiens
Source: Harmonizome dataset Carcinogenome Chemical Perturbation Carcinogenicity Signatures
Set type: small molecule perturbation
Association: gene-small molecule perturbation associations by differential expression of gene following small molecule perturbation
Measurement: gene expression by L1000 assay

clotrimazole 10.98 um perturbation at 24 h in MCF10A.WT.HP (Carcinogenome)

Increased expression (278):
MTHFD2 AARS1 TRIB3 PSAT1 AGR2 EVL GLRX PCK2 PHGDH ALAS1 CHAC1 SNAP25 TXNRD1 CTSL POLD4 YARS1 TLR4 XPOT E2F2 GATA2 GARS1 CARS1 LAGE3 LRP10 BAMBI
MSRA LOC102724560 VAV3 GFPT1 SLC7A11 ASNS SARS1 ABCB6 PYCR1 SLC1A4 PCSK1 SQSTM1 ATF4 WARS1 SLC3A2 SLC35G2 LGMN FAH SCG3 LOC128125814 TARS1 FOS SV2B EGR1 PACSIN3
SLC1A5 FAM50A MARS1 SNAP91 NFATC3 EDEM1 HMOX1 SYNE3 RUNDC3A NSG2 SYT1 NEFL SSUH2 DNAJB2 TSKU STRA6 VSIG2 ASS1 F7 SMAP1 SERPINE1 SLC67A1 ODAM CHGB VSNL1
GRB10 NIPSNAP1 CEP57 TIPARP SLC6A9 NARS1 ARID3B NUCB2 ARID3A IARS1 NEFM SHMT2 CNTN1 OLFM1 NRDC ECH1 MTFR1 INHBE FAM110A GABRB3 SLC18A1 NCK2 EGR3 NQO1 WWOX
GABRA1 GNB5 PRODH2 FYN CDC25B GTPBP2 BEST1 NPY5R CACNA1D OPLAH VAT1 TAL1 MBNL2 HLTF SPX PRH1 NMNAT2 RBP3 HAX1 PRB2 KIF21B GABRG2 CCDC92 CEBPG DECR1
MAFG RBBP7 VCY1B NTS SLC12A5 GSE1 MUC7 MLLT11 MEF2A KCMF1 CASK LOXL1 ATP1A3 SIRPG S100PBP MRAS SLC5A2 IGFBP1 NLRP4 CES1 DDX25 CD248 GNA15 YES1 FGF14
GNG4 TMEM53 NIPAL2 FAXDC2 P3H1 PELI2 ESYT1 ACTL6B PCCB FMNL1 GCLM ANO10 TSPO2 SLC13A4 HBQ1 EFR3A CCT6B ABTB2 PDE3B BEX2 EPRS1 NCOA3 DAO BCAS3 STXBP5L
LRRC8D ACSL6 INA CYP4F2 NPC1L1 LOC124908558 GABARAPL1 PAPPA SIL1 ACBD4 REPS2 ENAH KDM7A IQSEC2 L1CAM SHBG MYH10 TSPYL2 PGAP6 ARHGEF2 UGDH GDAP1 RPH3A RMC1 PCDHB16
SLC6A11 ZNF711 PRAF2 SYNE2 GHSR CARTPT NPPA EML4 EIF4EBP1 SYN1 HOXC8 SEZ6L JARID2 PARP3 DYNC1I1 KEL PLD3 TRAF5 MROH7 PRNP HSPB6 PENK PEDS1 SNCB CATSPERZ
RNF10 ALDH1A1 RGN PEPD RIMS3 IDH3G RET CD3D ADAM20 CHRDL1 CSAG2 GDF9 CPNE2 UBL4A RCOR1 PRB3 CLIC4 P4HA2 LGR5 SLC13A3 STATH IER2 ATP8A2 RNF11 MTSS1
ATP1A4 SLC7A1 HDLBP FOXRED2 LONP2 GNG11 KANSL3 ABHD4 VLDLR XPNPEP2 SOAT2 JAKMIP2 COL9A3 RBKS FADS2 FTCD CDPF1 GALT PLCB1 MKRN1 ACLY PRB4 GOLGB1 ITM2A RFX5
MAGEA6 COLGALT2 PIGP

Decreased expression (285):
DCK, RGS2, PCNA, ADRB2, S100A8, UFM1, ISOC1, RFC2, G3BP1, MRPS16, RNF167, HMG20B, STMN1, DNAJC9, POLR2L, FIRRM, CDC45, GMNN, TOPORS, PRR15L, POLE2, MTERF3, TLK2, BIRC5, CANT1,
TSPAN6, MRTO4, TMEM11, MSMO1, RCC1L, NUP85, BID, PRCC, ENY2, POLA2, AP4M1, HSPE1, PFN1, BASP1, HAT1, SCYL3, TUBB6, CYCS, HERC6, TYW1, PRRG4, GINS2, TTI2, MRPS35, TRIM21,
PAK1IP1, XPO1, HDAC2, CDKN1B, CHAF1B, PYDC1, MPC2, CSTF1, ACAA1, GADD45B, SMG8, ZNF83, COIL, GTPBP8, GTF2A2, BCL7B, TIMM8A, HYAL2, SUPV3L1, PLEKHF2, ZC2HC1A, HOXA5, RBM14-RBM4, ATP5ME, CD81,
NEK4, TMEM50A, RPP30, UTP6, TLR3, GINS3, CYP4B1, ZNF189, UBE2C, FEN1, METTL2A, MRPS17, DNTTIP2, CDK1, CCNDBP1, FJX1, HEATR3, SRI, PARP1, POLR2H, POLR1G, TIMM10, DSN1, RBM48, DFFB,
ZWINT, NOL11, AUNIP, LSM3, LSG1, NME6, RBM28, NUP93, MYBL2, TFAM, HSPBP1, MFAP1, UPK3B, NUFIP1, SNRPF, ITGAE, POLE3, GINS1, PAGR1, DNAJC8, HAUS3, EVI2A, MPHOSPH10, MAD2L1, PRPF4,
CDC20, ZW10, PSMD13, SEC61G, SUPT4H1, YARS2, GOLT1B, DPH2, RBBP5, ERI2, NUDT15, MRPS27, NLRP2B, ZNF669, BRF2, TENM4, THAP1, TEX10, PLK1, SETMAR, DTYMK, ALKBH1, POLR2D, ENTPD7, RBM42,
PYY, RAD51AP1, SEM1, PSRC1, CD320, DDX50, KANSL1, PCGF1, FLCN, CDK7, LBR, RLIG1, CCNB2, SPARCL1, P4HA1, RPA3, SMG1, NDUFA1, NOC3L, RIGI, ZNF26, GOLGA7, SAP30, TMPO, NOTCH1,
RFWD3, TEFM, ZNF593, CAPZA2, LSM2, CPSF7, ZNF813, SUV39H1, PPIF, KIFC1, RABIF, CLDN4, ZNF143, CDC6, TSR2, NOP56, ZNF586, BORA, RRAGA, NCS1, AHSA1, SMNDC1, MYNN, ABHD11, SLC27A6,
AFG2B, TMCO1, PHACTR1, EXOSC8, METTL13, TOR1AIP2, MS4A4A, HLX, PCDH17, SLC25A16, MCM5, TIMM23, LSM5, MRPL19, IFIT5, CENPX, LMNB1, MAPKAPK3, MCM3, CNNM3, MED28, UBIAD1, TRIM28, LRRC15, TBC1D10B,
SLC61A1, HPS6, MCM7, SIVA1, TXNDC9, KLHL2, SHPK, NECAP2, MED21, THAP12, HNRNPH2, SRSF2, WARS2, SNRPC, TSPAN15, ZNF692, SAR1A, FUS, OGFOD1, PDSS1, CISD1, ISG20L2, TTYH1, AURKA, PSMD3,
KAT6B, ORC6, ARAP2, EIF4E, YJU2, SIDT1, HINFP, PRKAG2, TCL1B, CRNKL1, MCMBP, SNRNP35, SGTA, CDC23, RFC3, SAFB2, SRSF7, NETO2, SRRM1, NDUFA7, DSCC1, PRPF31, TUBA3E, NOP16, LIN37,
NUAK2, GJA1, TWNK, CD180, NR2F1, SPON1, PEX11A, ZNF318, BCL2A1, H2AC7
